Organism: Homo sapiens
Source: Harmonizome dataset Tahoe Therapeutics Tahoe 100M Perturbation Atlas
Set type: drug perturbation
Association: gene-drug perturbation associations by differential expression of gene following drug perturbation
Measurement: gene expression by RNA-seq

Increased expression (100):
GAPDH, VIM, FTH1, POTEF, EEF2, SERPINA3, P4HB, LOC112694756, HSP90AB1, TXNRD1, PHLDA1, EGR1, FTL, GPRC5A, UBC, HSP90B1, MT2A, CENPF, PKM, ITGB4, ENO2, HSP90AA1, PABPC1, KRT18, AKAP9,
ZFP36L1, DDX41, GNPDA1, ERO1A, YWHAG, TXNIP, AHNAK, RAI1, RPS8, KTN1, PCDH1, PLK2, TMSB10, RPL19, EMP1, BNIP3L, HMGA1, GOLGA4, CALR, MYH9, PODXL, UACA, YBX1, RAP2B, MSN,
RPS17, SHC1, RPL8, SLC38A2, ADAM17, P4HA1, MIDEAS, HELZ, RPL23, TPM3, DNAJB1, SRRM2, ARHGEF2, PYGB, SLK, RPS2, ERBIN, NFKBIA, DOCK11, UAP1, TNFRSF6B, KDM2A, MT1E, KMT2C, YWHAQ,
RPS23, PLIN2, RPS12, KMT2E, PRDX1, EPRS1, SEC24A, PDIA6, IGF2BP2, OPTN, ATP2B4, PPP1R15A, LRRFIP1, EIF1, KLHL24, EEF1G, RPL3, FLNB, RPL17-C18orf32, CTNNA1, FOSL1, VEGFA, PLEC, RACK1, SFTPA2

Decreased expression (100):
- TP63 (tumor protein p63)
- IMMP2L (inner mitochondrial membrane peptidase subunit 2)
- SEMA3A (semaphorin 3A)
- CD44 (CD44 molecule (IN blood group))
- CADM2 (cell adhesion molecule 2)
- RIGI (RNA sensor RIG-I)
- RASSF8 (Ras association domain family member 8)
- HLA-B (major histocompatibility complex, class I, B)
- IL1RAPL1 (interleukin 1 receptor accessory protein like 1)
- PARP14 (poly(ADP-ribose) polymerase family member 14)
- IFIH1 (interferon induced with helicase C domain 1)
- NFAT5 (nuclear factor of activated T cells 5)
- TNS3 (tensin 3)
- PDE10A (phosphodiesterase 10A)
- RNF213 (ring finger protein 213)
- TPT1 (tumor protein, translationally-controlled 1)
- ZDHHC14 (zDHHC palmitoyltransferase 14)
- TMSB4X (thymosin beta 4 X-linked)
- RAD51B (RAD51 paralog B)
- STAT1 (signal transducer and activator of transcription 1)
- WARS1 (tryptophanyl-tRNA synthetase 1)
- SP100 (SP100 nuclear body protein)
- ZC3HAV1 (zinc finger CCCH-type containing, antiviral 1)
- DPYD (dihydropyrimidine dehydrogenase)
- HSPA5 (heat shock protein family A (Hsp70) member 5)
- DDX60L (DExD/H-box 60 like)
- DNER (delta/notch like EGF repeat containing)
- PTK2 (protein tyrosine kinase 2)
- EXOC4 (exocyst complex component 4)
- PSD3 (pleckstrin and Sec7 domain containing 3)
- DPH6 (diphthamine biosynthesis 6)
- PLSCR1 (phospholipid scramblase 1)
- DST (dystonin)
- VCL (vinculin)
- EHBP1 (EH domain binding protein 1)
- LPP (LIM domain containing preferred translocation partner in lipoma)
- SMURF2 (SMAD specific E3 ubiquitin protein ligase 2)
- DLG1 (discs large MAGUK scaffold protein 1)
- SEMA3C (semaphorin 3C)
- DDX5 (DEAD-box helicase 5)
- DENND1A (DENN domain containing 1A)
- EPHA4 (EPH receptor A4)
- PRRC2B (proline rich coiled-coil 2B)
- NAP1L1 (nucleosome assembly protein 1 like 1)
- SMYD3 (SET and MYND domain containing 3)
- GNGT1 (G protein subunit gamma transducin 1)
- HNRNPH1 (heterogeneous nuclear ribonucleoprotein H1)
- RBM39 (RNA binding motif protein 39)
- AGAP1 (ArfGAP with GTPase domain, ankyrin repeat and PH domain 1)
- CSMD3 (CUB and Sushi multiple domains 3)
- TPRG1 (tumor protein p63 regulated 1)
- DNAH14 (dynein axonemal heavy chain 14)
- TRIM56 (tripartite motif containing 56)
- SMURF1 (SMAD specific E3 ubiquitin protein ligase 1)
- EFNA5 (ephrin A5)
- PRELID2 (PRELI domain containing 2)
- RBM25 (RNA binding motif protein 25)
- FUS (FUS DNA/RNA binding protein)
- CAVIN1 (caveolae associated protein 1)
- KPNB1 (karyopherin subunit beta 1)
- ENOSF1 (enolase superfamily member 1)
- WSB1 (WD repeat and SOCS box containing 1)
- HDAC9 (histone deacetylase 9)
- OAS3 (2'-5'-oligoadenylate synthetase 3)
- TFRC (transferrin receptor)
- AEBP2 (AE binding protein 2)
- TTC28 (tetratricopeptide repeat domain 28)
- KDM3A (lysine demethylase 3A)
- FMNL2 (formin like 2)
- EIF4G3 (eukaryotic translation initiation factor 4 gamma 3)
- PMP22 (peripheral myelin protein 22)
- CMSS1 (cms1 ribosomal small subunit homolog)
- BICD1 (BICD cargo adaptor 1)
- SMCHD1 (structural maintenance of chromosomes flexible hinge domain containing 1)
- SLC25A37 (solute carrier family 25 member 37)
- UBE3C (ubiquitin protein ligase E3C)
- TBC1D5 (TBC1 domain family member 5)
- ERRFI1 (ERBB receptor feedback inhibitor 1)
- ZNF217 (zinc finger protein 217)
- XAF1 (XIAP associated factor 1)
- ZMYND8 (zinc finger MYND-type containing 8)
- RPL35A (ribosomal protein L35a)
- SDK1 (sidekick cell adhesion molecule 1)
- RPL26 (ribosomal protein L26)
- PNPT1 (polyribonucleotide nucleotidyltransferase 1)
- EIF2AK2 (eukaryotic translation initiation factor 2 alpha kinase 2)
- ACACA (acetyl-CoA carboxylase alpha)
- GCNT2 (glucosaminyl (N-acetyl) transferase 2 (I blood group))
- TFDP2 (transcription factor Dp-2)
- WDR27 (WD repeat domain 27)
- IQCJ-SCHIP1 (IQCJ-SCHIP1 readthrough)
- NUCKS1 (nuclear casein kinase and cyclin dependent kinase substrate 1)
- CFAP299 (cilia and flagella associated protein 299)
- RPL38 (ribosomal protein L38)
- FAF1 (Fas associated factor 1)
- BRINP3 (BMP/retinoic acid inducible neural specific 3)
- HNRNPU (heterogeneous nuclear ribonucleoprotein U)
- NT5E (5'-nucleotidase ecto)
- SUCLG2 (succinate-CoA ligase GDP-forming subunit beta)
- SUMF1 (sulfatase modifying factor 1)

Gene list: Tirabrutinib (hydrochloride)_MIA PaCa-2
Tirabrutinib (hydrochloride) perturbation in MIA PaCa-2 cell line (Tahoe Therapeutics)
